GSE146982 7 V 6 METFORMIN HUMAN
Homo sapiens, Enrichr library RummaGEO DrugPerturbations 2025

Study: GSE146982
Set type: genes differentially expressed after treatment with a drug or compound
Resource: https://rummageo.com/

Up-regulated or higher (1310):
GRIK5, SPATA13, CUL3, NPAS1, ANAPC2, PKP3, PRDM6, ADSS1, ZNF467, LGALSL, TMEM38B, ANP32E, AKR1B15, TP53I3, EPHA10, KCNK1, SMIM15, CPT1A, ANAPC5, GLP2R, TBC1D8, RTN1, KRT8, GPCPD1, AKR1C2,
SOX8, CITED4, SREBF1, KDM5A, ADRB1, ETV4, ADAP1, LRBA, SESN3, SLC47A1, FOXA1, GLTPD2, ADGRA2, LPGAT1, AXIN2, ZNF749, ANAPC13, AKR1C1, IGSF11, C5orf63, GTF2I, NRIP1, FAM81A, TP53INP2, EPHA6,
OSBPL1A, PPARGC1B, MGST2, TP53I11, BRSK1, FLVCR2, RAB40B, SLC22A31, TLCD1, SH3RF3, LRFN1, NAT14, MLPH, SLC12A5, ZNF469, COL4A3, RAB3IL1, EPHA5, TMEM216, KCNG3, ACBD4, FBXL16, HNRNPUL1, LHFPL3, SIN3A,
SCARA5, S1PR3, PTK2B, TMEM59L, ADRA2C, ASIC1, HOXB7, GALNT17, NKX2-8, KRT18, F13B, SNAP25, LRRN2, SPATA20, PHGDH, RBFOX3, NXPH3, TBC1D2B, SLC27A5, GLI1, SOX9, MFF, KIF3C, DDRGK1, SLC16A8,
MED29, CBX8, APH1B, ULK3, IBA57, DSPP, ISL2, CLCN5, HACD3, DNAJC12, EVA1C, ATP2A3, PPM1D, GNAL, TAFA5, PON2, CENPX, ABCB6, NGEF, URI1, KIF13B, PPME1, OLFM2, AK3, OCLN,
EIPR1, NR0B1, ZZEF1, HMGA1, LGSN, PAX7, KLF5, HRH2, ZDHHC4, SIM2, AP1G2, TSPAN6, NTRK3, KCTD1, KCNF1, RCCD1, SCN8A, CRHR1, SAMD11, CNTN1, BOLL, TRUB2, VASH1, SLC38A10, GRAMD1B,
DYNC2I2, EDN2, VAX1, LENG9, TRIM16, KEAP1, EBF3, RCBTB1, PITPNM1, KLHDC7A, CHD6, WWTR1, KMT5C, MSRB1, AOPEP, HTR1D, SPEG, ZDHHC13, PLD5, LRRC37A2, NUP62CL, EML6, SNCAIP, CD37, MARVELD2,
PTPN6, HECW1, CSGALNACT1, FBLN1, KCNG1, GNPDA1, CEP89, ALDH16A1, B4GALT4, TUBGCP2, SOX12, RAB36, ZNF114, JADE3, RARB, DPY19L1, NAP1L3, EVPL, NDUFA2, TK1, ARFGEF3, ASTN2, ERLN, ZNF507, ZFHX3,
MYRF, TCP11L1, TMOD3, PALD1, HNRNPLL, CENPH, HBQ1, SLC27A6, INA, LDLRAD3, FA2H, IMMT, PCDHA3, NUP210, SOBP, USP11, GSTP1, CPNE4, BOLA1, HEYL, CRIPT, PTCH1, PLCD3, SPTBN4, OR4M1,
TBX18, NEK9, ACOT2, SERF1B, UPK1A, ARPP19, LACTB, ARSG, SULT2B1, MDGA1, RIMS3, IGF2BP1, SLC61A1, OPRL1, ZBTB38, LRFN4, ENTREP2, FAAP24, AKR1C4, DELE1, INHBB, CABYR, ABHD1, SFRP4, MGAT5B,
TJP3, SRC, LAS1L, HOXD13, NDNF, FAM24B, SLC5A4, KLRG2, ARL15, BMP7, YEATS4, EYA4, LRP6, RBM47, TMEM151A, WHRN, MED13L, FRK, COL20A1, SACK1G, ABCC1, RBM20, JUP, SFRP1, PEAR1,
GALNT5, ELF3, COL26A1, SLC22A3, UNC13D, TMEM63C, CYP26B1, STAT4, ALDH2, ATP1A3, PCSK6, RETREG1, DIMT1, RAD9A, LRPPRC, B3GNT3, ZCCHC3, UBE2Q2, ALDH1A1, IGFBP4, HSD17B8, TRIM35, TMEM171, MARCHF4, EML4,
FUOM, CEBPA, GPD1, VGLL3, PNMA6A, RASGEF1A, CCDC97, NR2F1, STXBP4, HFE, RHCG, AGR2, SCEL, MYO18A, NTN5, EHF, FKRP, GAREM2, MGMT, SOX2, ACTMAP, HS6ST1, RAB31, SGSM1, TBC1D30,
NPY4R2, WDR88, FDXR, IRS1, PLEKHG2, SCNN1A, MRPL50, C6orf141, METAP2, SYT17, PDE3A, KNOP1, TSPAN7, HNRNPH2, ADGRL1, ANO5, AMIGO1, SLC52A3, EBF1, TMEM140, APBA2, GPR37, TEAD2, RPH3A, ADCY8,
SLC40A1, PPP1R14A, MISP, PDLIM5, CAMKV, NGRN, STK32B, HPDL, PICK1, OBSCN, TBC1D14, NINL, TACR1, BMP6, ATP9B, RBM42, EYA2, KBTBD7, FN3KRP, CEP20, AKR1B10, GEMIN4, PRR35, SLX4IP, SLC4A8,
MFSD6, RPS6KA6, TRIM7, EPHX2, RGCC, LGR4, FOXA2, NBEA, UBL4A, ATP8B2, VWA8, RHPN2, ITGB4, LLGL2, PLPPR3, FITM2, PEX11G, RFPL2, CPLX2, PCDH9, CACNG4, SLC35F3, POF1B, SPATA18, MAPRE2,
LDB2, PLPP2, TM7SF2, BZW1, CYP4F12, NUP62, RMND5B, TUBB4A, BMERB1, SLC4A11, ASPNAT, NKD1, C1RL, CEACAM6, FYB1, HEXIM1, CAMSAP3, ITGAM, DIRAS1, ERBB4, RHBDL3, PODXL2, UPK3B, ZNF574, NFATC1,
MGST1, JPH3, BICC1, ANKRD63, TMX4, MSH6, MAOA, SEC23B, FGD6, RHOU, EGLN2, ATP7A, CYP2F1, CYB5B, EDN1, ERICH5, KIAA0319, ALDH3B1, NLN, FBXO21, NOVA2, PLPP1, GOT2, HORMAD1, PDE4A,
HTR6, SHKBP1, HSD17B14, GLDC, CDX2, CNTNAP3, KIF5A, FURIN, SLC9B2, ROGDI, DNAJC22, ETFB, COL4A6, SUSD2, ZNF185, S1PR5, PLA2G4A, ATRN, PDE8A, L3MBTL3, C5, HHEX, GYG2, SLC22A14, KRT81,
NOSIP, SLAIN1, NOTCH3, PYM1, SLC19A3, RNF103, RIBC2, SLC6A17, SNRPB, C4BPA, NDC1, PREB, RBMS1, HNRNPA3, ETF1, TWIST2, NRCAM, MSX2, NAP1L2, MAPT, MIF4GD, WDR72, SLC27A2, BEAN1, STOM,
LIPH, SERPINI2, ANXA10, PRKCH, MALL, TOX2, GLI2, CCND3, EN2, CASTOR2, STRA6, FBXO22, KAZALD1, C22orf31, ALX1, FSTL4, FOXD3, CEACAM19, SMIM19, DLL3, PTGES2, KLF13, CENPV, YWHAQ, RAB3D,
UGT1A9, NPAS2, SPRYD7, ARNT2, SYT1, ABCB10, AREG, BTBD9, LRFN3, TFCP2, DMRTC2, NME3, PDZD8, NDRG2, IGSF9B, LAGE3, RHOV, SOX18, GKN2, LAD1, GTF3C2, SYNDIG1, HSPA1A, APLP1, TSPEAR,
CELF5, SNX1, OR4Q3, SOX13, TMEM37, FAM124A, TPRG1, SUCNR1, KRTAP4-1, ALAD, IGFL4, PRSS23, THADA, CYFIP2, PLAAT3, DCST2, MAVS, ARHGAP17, IDH1, ARHGAP44, EVL, OLFM1, PRDM13, CGREF1, TMEM18,
CPEB4, SLIT3, SNORC, UNC5C, CHFR, ABCC2, LGALS9C, ASRGL1, RPP25L, SLC16A4, PRSS12, C1QTNF6, TMEM167A, GRB14, RPL39L, RSPO3, ELOVL7, ABCA3, MACROH2A2, IRX2, MEPCE, DDB2, CDC42EP4, TENT2, CHCHD10,
SLC16A6, TMEM97, BRSK2, CCDC181, PTGS2, C1orf115, DHX40, TMEM156, ABCG2, TIMELESS, FRAS1, PIAS1, KGD4, SLC7A2, RSPH1, AGFG1, MCMDC2, ZNF853, STX5, SLU7, OAS1, PROS1, BCHE, INSL4, TRIM46,
NR5A2, CHDH, FIGNL2, POPDC3, ANKMY1, THEM6, HINT2, LCN12, NRG1, RADIL, POU4F1, CRACD, IGF1R, KIF16B, FBRSL1, CPNE7, DOCK5, LRRC4B, CCDC69, TESC, CSRP1, GALM, SLCO1B3, ATP6V0A1, MSL3B,
MUC3B, GKN1, MDM2, CBX4, NEBL, RXRA, GABRA5, ERC2, CHRNA5, TPBGL, MAP10, DECR2, CDH23, PARD3B, SUCLG1, ARHGEF26, RNF43, FAT3, MYO15B, CYP2U1, ARX, PDK2, HCN2, PCDHGA7, RUNX3,
TUB, AFAP1L2, IL11RA, POLD1, PRKX, BAIAP2L2, ADHFE1, KIF21B, MZF1, PRTG, ZFAND6, PDGFD, CLPX, PAFAH1B3, COL5A2, ANKRD30A, LMF1, PTP4A3, REEP1, C19orf12, PLD3, FRMD3, GAA, MED25, PGRMC1,
RAB3IP, NRSN2, TNS4, PPFIBP2, ZNF532, VASH2, LRRK1, ADGRL3, EMP3, B9D1, RAB26, MEGF9, TSPYL5, CLN6, ERVK3-1, MYO5C, NFIA, CTNND2, IGFLR1, P2RY1, IGFBP2, CTSF, S100A4, EDA2R, CHL1,
TRIM67, CELSR3, DKK1, PHYHIPL, RAB15, PTPRQ, COL4A5, SLC35F6, ATP8B4, SLITRK5, LYPD1, P4HA3, PALM, FGF19, ADGRG6, FAM110C, MREG, BCAM, NKAIN3, AADAC, MCCC2, ZFP14, MUC13, TIAM1, TMEM144,
MYOCD, RALGPS1, PM20D1, GABRE, KHK, MARK1, SP6, NALF2, ACTN4, GULP1, FZR1, PPP2R2C, FGA, GEMIN6, AKR1C3, ADGRB1, SOWAHA, SCD5, PALLD, GDAP1, FOXF2, USPL1, KCTD15, SCAMP1, INSR,
PRAME, ADAM23, SYT3, BCORL1, SYT6, EHD3, ITGA10, SERTAD3, PANK2, RAN, FLRT3, PCSK1N, CDS2, TM4SF4, PRKAR1B, GALC, FZD9, YTHDF1, ALDH3A1, TBCB, SYNGR3, TDRP, TC2N, FLRT2, TFCP2L1,
OSR1, FCGRT, KANK2, MAP1LC3A, RPP25, PCDHAC2, PRR12, SNX5, GFI1, IL22RA1, S100A3, CKMT1A, DDX55, ZNF385A, HSD17B4, SNRNP70, KPTN, PON3, RORA, FTCDNL1, GRIN2D, MORC4, SIGIRR, RAP1GAP, TFPT,
TMEM184A, BMP4, MSTN, MLXIPL, CKMT1B, MSI2, MNX1, CENPP, MRPL12, MAP2K6, C2CD3, RNF121, UBA2, USB1, CBFA2T3, TRIM47, RUNDC3A, SLC16A7, CYP4F3, NOC4L, CADM4, CCDC25, THSD4, GPR27, SCAF1,
NTSR1, PON1, ZNF618, TRAM1, EFR3B, NR1H2, BEGAIN, CCDC87, TSEN54, F2RL2, MTARC2, MRRF, AAAS, DLX4, CYBRD1, JAK3, CD22, INO80C, BAX, NAA16, AKT2, ANKRD22, BCAN, LPCAT3, MEST,
HPGD, NAPSA, LARGE2, ASB9, UQCRFS1, TACC2, ACSL3, ATP6V0E2, ECHDC3, MAML3, NRXN3, TPPP, CYS1, EIF3K, SKIC8, TMEM147, ARHGEF1, LHX6, GGT5, TEX261, WDR49, SAE1, PARM1, MYH14, NALF1,
GCLC, ETNK1, SEMA3D, OAZ2, MTMR1, NPTX1, NQO1, LIMCH1, CYP39A1, PDK4, SBK3, C1orf21, TCIM, SPTSSA, CHGA, ATP2A2, H1-0, LIN7A, FBN2, TNS3, KMT2D, AGTR1, CYP26A1, PRKAB1, MCOLN3,
PRPF40B, ANXA8L1, C1S, PXYLP1, CD9, C3orf18, BCO1, EPB41L1, DTNB, PADI2, IGSF1, MUC5AC, ZNF280A, SNRNP25, RDH10, FOXE1, PDZD4, OAS3, TTPA, LY75-CD302, FBLIM1, CRISPLD1, PDE9A, ZNF444, WRAP53,
C1orf56, FIZ1, LHX8, AP3S2, CA8, SLC16A5, NME4, EPS8, DOLPP1, MAB21L4, FAM89A, RMP64, TRIM32, LRRK2, ZP3, POLR2I, HMGCLL1, SLC29A2, DRC3, NLRP2, ENO3, TTC28, PLS1, PBX1, C19orf81,
F2R, TKFC, WNT9A, COL4A4, FRMPD2, TNFAIP2, LMTK3, VWA1, AFAP1, RAB10, MLLT11, CIDEC, LMTK2, NBEAL2, RPS27L, APEX2, ZNF219, PRR15, GABRB3, PPM1B, CARD8, AMDHD1, RASEF, PXMP4, LAMA5,
PRAG1, NAMPT, SRP68, GPX2, EOMES, S100P, JAKMIP3, CACNG6, LRIG1, SRCIN1, ESAM, C6orf132, AK7, MRPS34, EFNA2, ENPP4, APOC1, RIMKLA, REXO2, ASB4, ANP32A, DIPK1B, SMAD6, TGFBR3, CCDC106,
BCAS3, SLC23A1, PYGO1, ZNF17, PAQR5, CACNA1G, MTUS1, TRERF1, STMN3, SLC6A16, GALNTL6, ABCC8, ATP11A, CYP2S1, HR, FGL1, STAG3, SLC6A15, EMB, MAP3K12, ACCS, TSKU, CORO2A, TOMM40, PGR,
CHD8, SELENBP1, PRKAR1A, VANGL2, SPAM1, LRP1B, RASSF2, GSR, KYNU, FMN2, EPS8L3, FNDC10, ARRB2, KIAA1549L, TP53INP1, EBF4, ATP9A, PGBDF, CNNM1, LRRC8A, RNF213, SEC11C, ST6GAL2, CABLES2, PGAP4,
RFK, HGSNAT, HOXC13, UPF3A, LIN28B, MAGI3, ACSS1, ADPRHL1, PDE4D, NOVA1, DDX23, TPM2, CHGB, MSH3, AGFG2, DSTN, CYB5A, LSAMP, TMEM74, DEPDC1B, PPP5C, KRT7, DRD1, ADCY9, SARS2,
GSPT2, HACD2, EHBP1, DOK4, PLCH1, MPG, ERBB3, ANKRD13A, CACNG7, ABCC3, SRXN1, UGT1A7, DCBLD1, AGMAT, ZNF71, DNM1, KCNC3, ABCA7, SPIRE2, ZNF711, PRDM16, GLCE, ANXA4, HNF1A, KCNK5,
SLCO1B1, PDE4B, DTX3, NUDT18, SLC30A3, RBPMS2, PNKP, PTGR1, NUDT19, COCH, LRP3, AP3B1, RXYLT1, NFAT5, COQ8B, NCOA1, TMC6, PAPPA, SULF2, TNS2, VPS16, DMRTA2, PELI2, SEC14L4, CYP4F11,
RHPN1, ELOVL2, TSPAN14, LRRC3, GALNT15, SOX21, EPHB4, VPS35L, RCOR2, SRPX2, TMOD1, PCDHA5, SSTR5, UPK1B, TP53TG3F, DBNDD2, EPHX1, STRADA, ANKRD60, DYRK1B, TXN2, DPYSL5, KMT2B, PNPO, ZNF672,
FUZ, U2AF1L4, ST8SIA4, REEP2, CNKSR2, MYEOV, GRWD1, LRRC26, APBB1, RHOF, ZBTB45, SEMA3B, F8, ABCC4, SLC22A23, SLC30A5, HLF, SAYSD1, ACTA2, GPD2, PDE7B, SHC2, XRCC5, KCNH3, LPAR1,
NPRL2, HES7, ZNF513, MEIOC, FLT4, IER5, CAMKMT, METAP1, MED12L, PAQR9, WDR41, PREX1, TIMM50, PEPD, SLC25A27, ABLIM1, SLC5A10, FST, SLC26A11, HIP1, BAHCC1, NALCN, PLCB1, LONRF2, LTBP3,
CDA, PRRT1B, CHMP2B, ARAP3, QPCT, A4GNT, DBNDD1, NUP85, PLEKHG6, MEIS3, CAVIN2, GLB1L2, SMARCD3, ANKRD9, TMCO6, IQGAP2, MEGF8, PCED1B, NDRG4, CLU, DOCK9, ANTXR1, DAG1, TMEM184C, POTEC,
SLC6A9, C1R, FES, CHRFAM7A, OPA3, WNK2, TWIST1, SLC68A1, ZDHHC5, GOLGA6L22, LHX2, UCK1, CMPK2, TNPO1, SP9, RAB17, RNFT2, CLDN2, SLC12A2, SPSB2, CADPS2, ADD2, DCBLD2, PPM1G, AKR1E2,
TCF21, HID1, SDCCAG8, GPATCH1, ZNF428, CCNT1, PRKCG, GPR20, RBM43, ALDH3A2, EN1, SMARCC2, VEZT, CYP24A1, CNTNAP3B, TRPM4, GPR162, CLDN23, PKP2, PLSCR4, DKKL1, TCF7L1, ALDH4A1, DAPK1, HS3ST3B1,
DENND5B, ATIC, COL5A1, NYAP1, CACNA1H, UGDH, SLC25A10, MPP2, TLE2, CC2D2A

Down-regulated or lower (1068):
AARS1, ABCA1, ABCA2, ABI3BP, ABLIM3, ACOT7, ACOT9, ACSL4, ACSL5, ACTBL2, ACTL6A, ACTN1, ADAM10, ADAM12, ADAMTS12, ADAMTS3, ADAMTS5, ADAMTSL1, ADAMTSL3, ADD1, ADD3, ADGRL2, ADORA1, ADORA2B, ADPRS,
AFAP1L1, AFDN, AFF3, AGO2, AGO3, AGPAT3, AGRN, AHNAK, AIDA, AJAP1, AJUBA, AK4, AK5, ALDH1L2, ALPK1, AMZ1, ANKRD1, ANKRD33B, ANKZF1, ANO10, ANOS1, ANTXR2, ANXA6, AOX1, AP1S2,
AP5Z1, APBB1IP, APBB2, APCDD1L, APLN, APOL1, APOL2, APOL3, ARFGEF1, ARFRP1, ARHGAP22, ARHGAP6, ARHGEF2, ARHGEF35, ARHGEF37, ARHGEF5, ARHGEF6, ARL5B, ARMC1, ARPC2, ARPC4-TTLL3, ARPC5L, ARRDC4, ARSJ, ASMTL,
ATAD3B, ATF6, ATF7IP, ATG7, ATP10D, ATP11B, ATP13A3, ATP2B1, ATP2B4, ATP2C1, ATP6V1C1, ATP6V1H, AURKA, AUTS2, AXL, AZIN1, B3GALNT1, B3GNT5, B4GALNT2, BCAR1, BCAT1, BEND5, BEND6, BEND7, BIRC3,
BLTP3A, BNC1, BNC2, BNIP3L, BOK, BRINP1, BRIX1, BTN3A2, BTN3A3, C12orf75, C1orf52, C1QTNF1, C1QTNF2, C2CD2, C8orf88, C9orf40, CA13, CAB39L, CACNA2D3, CACNA2D4, CAMK4, CAP1, CARS1, CASK, CASP1,
CASP4, CATSPERZ, CAV1, CAV2, CAVIN3, CBL, CCBE1, CCDC107, CCDC149, CCDC183, CCDC50, CCDC80, CCM2, CCM2L, CCNA1, CCNA2, CCND1, CCNY, CCRL2, CCT5, CD163L1, CD274, CD47, CD58, CDC20,
CDC40, CDC50A, CDCA8, CDCP1, CDH11, CDH13, CDH2, CDHR1, CDIP1, CDK1, CDK18, CDK19, CDKL5, CFAP410, CFH, CGAS, CHCHD7, CHKB, CHMP1A, CHRDL1, CHST1, CHST14, CHST15, CHST3, CITED2,
CLDN1, CLIC4, CLMP, CLSTN1, CNDP2, CNIH3, CNN2, CNN3, CNOT6L, CNPPD1, CNRIP1, CNTN6, CNTNAP1, COG5, COL13A1, COL23A1, COL27A1, COL6A1, COL6A2, COL6A3, COL7A1, COL8A1, COMT, COPS5, COPZ2,
CORO2B, CP, CPE, CPED1, CPNE3, CPSF1, CREB3L1, CRIP2, CRISPLD2, CRLS1, CRYBG1, CSAG1, CSF2, CSRNP1, CTAGE8, CTBS, CTDSPL2, CTNNA1, CTNNAL1, CX3CL1, CXCL5, CYB561, DAAM2, DAB2, DAPK3,
DBH, DCAF13, DCAF6, DDX39B, DDX3Y, DENND3, DGKD, DGKQ, DHX15, DIP2C, DIXDC1, DKK3, DLC1, DLGAP5, DNAJB6, DNAJC15, DNMT3B, DOK1, DOP1B, DPP4, DPYSL3, DRAP1, DSC3, DSCAM, DSE,
DSG2, DUSP12, DUT, DYNC1LI2, DYNLRB1, DYNLT1, E2F7, EBAG9, EDC4, EDEM1, EDIL3, EFEMP1, EFEMP2, EFHC2, EFNB2, EGF, EGFLAM, EHD4, EIF1AY, EIF3E, EIF4E, EIF5A2, ELAVL1, ELF2, ELFN1,
ELL2, ELOC, EMC1, ENG, ENKD1, ENPEP, ENPP1, EPB41L2, EPG5, EPS8L2, ERAP1, ERAP2, EREG, ERFE, ETS1, ETV6, EVA1A, EVC, EVI2A, EXOSC10, EXT1, F3, FABP5, FAM114A1, FAM13A,
FAM171A1, FAM20C, FAM219A, FAM3C, FAM91A1, FBN1, FBXL7, FBXO39, FBXO41, FERMT2, FGF5, FGFR2, FHL2, FLNA, FLNC, FMNL3, FNBP1, FOSL1, FPR1, FRMD4A, FRMD4B, FRMD6, FSTL1, FUT4, FXR1,
FYCO1, FYN, FYTTD1, FZD6, G0S2, GADD45A, GALE, GALNT3, GALNT9, GAR1, GARS1, GAS2L1, GCNT1, GFRA1, GGA1, GINM1, GJB2, GLIS1, GLO1, GLS2, GLT8D1, GLYATL2, GNG10, GNG11, GNG12,
GNG2, GOLGA8F, GOLGA8G, GOLT1A, GPA33, GPANK1, GPBP1L1, GPR160, GPR173, GPR176, GPR68, GPSM2, GPT2, GRAP2, GRIK4, GRIN2A, GRSF1, GSDMD, GSTT2, GSTT2B, GTF2H4, GTF2H5, GTPBP2, GTPBP6, GYPC,
H2AZ1, H2BW2, HAS3, HAUS3, HBS1L, HEG1, HERC5, HEY1, HFE, HGD, HIGD1A, HLA-A, HLA-B, HLA-C, HLA-DPA1, HLA-F, HMGA2, HMGN1, HMOX2, HOMER2, HOXB9, HOXC11, HOXD10, HOXD11, HOXD9,
HPS3, HPS4, HS6ST2, HSPA13, HSPA8, HYOU1, ICAM5, IER3IP1, IFFO1, IFI16, IFI44, IFI44L, IFI6, IFIT2, IFITM10, IFITM3, IFT25, IGDCC4, IGF2BP2, IGF2R, IGFBP7, IGFN1, IGSF3, IL15RA, IL17RA,
IL1RAP, IL32, ILK, IMPA1, INHBA, IQGAP3, IRF1, ITGA4, ITGAV, ITIH5, JMJD7-PLA2G4B, JOSD1, JPH2, JUN, KANK1, KAZN, KCNIP1, KCNIP3, KCNJ16, KDM1B, KDM2B, KDM5D, KDM7A, KIAA1217, KIF1C,
KIF4A, KIRREL1, KLC3, KLF6, KLHL14, KPNA6, KRT79, L1CAM, L3MBTL1, LAMA4, LAMB3, LAP3, LATS1, LIMA1, LIMD2, LIMK2, LIMS3, LIN54, LINGO2, LMAN1, LMF2, LONP1, LOX, LOXL1, LPCAT1,
LPXN, LRATD2, LRIG1, LRP11, LRP12, LRRC61, LRRN4, LTA, LYN, LYST, LZTS1, MACF1, MAGEA12, MAGEA3, MAGEC2, MAL2, MAMDC2, MAMDC4, MAML2, MAMLD1, MAN1A1, MAN2A1, MAP3K1, MAP3K5, MAP4,
MAPK1, MARCHF3, MBNL2, MCAM, MCUB, MDC1, MED14, MED23, MEX3D, MFNG, MFSD2A, MGAT4B, MICAL2, MID2, MIIP, MIS18A, MKRN2, MLLT10, MMP12, MMP14, MMP16, MOB3A, MOCS1, MORC3, MOXD1,
MRAS, MROH1, MRPL13, MRPL15, MRPL37, MRPS22, MSN, MSR1, MSX1, MTAP, MTDH, MTHFD1L, MTMR2, MTSS1, MXRA5, MYCBP2, MYH10, MYH13, MYH9, MYL12A, MYL9, MYLK, MYO1B, MYO3A, MYOCOS,
MYOF, MYOM3, NADK2, NAV2, NBPF10, NBPF26, NBPF8, NCAM1, NCAPH2, NCEH1, NCK2, NDN, NDST1, NDUFB9, NECAB1, NECAP2, NEGR1, NFE2L3, NFIB, NFIX, NFKB2, NFYA, NGLY1, NIBAN1, NIPAL2,
NKIRAS1, NLGN2, NLGN4Y, NLRC5, NLRP1, NMT2, NNT, NOC2L, NOL7, NOTCH2, NOTCH2NLB, NOTCH2NLR, NPHP4, NPIPA8, NR1D2, NRAS, NSD2, NT5DC2, NT5E, NTM, NTNG2, NUB1, NUDCD1, NUDT9, NUP155,
NUS1, NUSAP1, NYAP2, NYNRIN, OGFRL1, OGG1, OR2A1, OSBPL10, OSBPL6, OTULIN, OXCT1, OXR1, OXSR1, PABPC1, PAICS, PALM2AKAP2, PAPLN, PAPPA2, PARP10, PARP11, PATL1, PAX6, PAX8, PCDH7, PCDHGC3,
PCDHGC5, PDAP1, PDCD10, PDE10A, PDGFB, PDGFC, PDGFRB, PDIK1L, PDLIM1, PEA15, PEX2, PEX26, PFKFB4, PGM2, PGM3, PHF10, PHLDB1, PIAS2, PICALM, PID1, PIEZO1, PIGK, PIK3R1, PIP4K2A, PITHD1,
PITRM1, PKNOX1, PLAC8, PLBD1, PLEC, PLEKHA8, PLEKHF2, PLEKHO1, PLGRKT, PLOD2, PLPP6, PLXDC2, PLXNA1, PLXNA3, PMAIP1, PNMA1, PNRC2, POC1A, POGLUT3, POLR1B, POLR2K, POMGNT1, POMT1, POU5F1, PPARA,
PPFIA4, PPIC, PPP1R13L, PPP1R16A, PPP1R2, PPP1R35, PPP1R9B, PPP2R3B, PRDX2, PREX2, PRICKLE1, PRIMA1, PRKCD, PRPF38B, PRR5L, PRRC2A, PRUNE2, PSMA1, PSMB10, PSMB2, PSMB8, PSMB9, PSMD2, PTDSS1, PTGDS,
PTGER2, PTGFR, PTGFRN, PTPN12, PTPN14, PTPRD, PTPRE, PTPRF, PTPRG, PTX3, PXDN, PXK, PYGL, PYROXD2, QKI, R3HDM4, RAB27A, RAB3B, RAB42, RAB7B, RABGEF1, RAD21, RADX, RAI1, RANGAP1,
RAP1A, RAP1GDS1, RAPH1, RBFOX2, RBIS, RBM17, RBMS3, RBPJ, RCHY1, RELN, RFTN1, RFX8, RGL3, RGS20, RHBDF1, RHEX, RIMOC1, RIN3, RIPOR1, RLIM, RMND1, RNF128, RNF38, ROBO4, RORA,
RPF1, RPL26L1, RPS4Y1, RPS6KA2, RPS6KA5, RRAD, RSBN1, RSU1, RTCA, RTL8B, RUBCN, RUNX1, RUNX2, SAA2, SAA2-SAA4, SAA4, SALL1, SAMD4A, SARDH, SARS1, SATB1, SATB2, SBF1, SCARF2, SCG5,
SCML1, SDC2, SDC3, SEC14L1, SEC14L6, SEC22B, SEC24A, SEC24B, SEMA5A, SEMA6D, SEPHS1, SEPTIN6, SERINC2, SERPINB6, SERPINB7, SERPINB9, SERTM1, SFI1, SGSM3, SH3BGRL3, SH3BP1, SH3GLB1, SH3KBP1, SH3PXD2A, SH3RF2,
SHANK1, SHARPIN, SHC3, SHISA9, SHMT2, SHROOM3, SHROOM4, SIDT2, SIN3B, SIRPB1, SIRT5, SKAP2, SLAIN2, SLAMF7, SLAMF8, SLC12A4, SLC12A8, SLC13A3, SLC16A1, SLC16A2, SLC17A9, SLC19A1, SLC25A36, SLC25A37, SLC26A6,
SLC35E2B, SLC38A5, SLC39A8, SLC43A1, SLC44A2, SLC52A2, SLC5A3, SLC66A2, SLC75A1, SLC7A6OS, SLC8A1, SLCO2A1, SLCO4A1, SLFN11, SLFN13, SLITRK4, SLTM, SMAP2, SMARCA4, SMIM10, SMTN, SNAPC1, SNRNP48, SNTB1, SNX10,
SNX21, SOD3, SORBS1, SORCS2, SP100, SPANXA2, SPANXD, SPATC1L, SPCS1, SPHK1, SPIDR, SPIRE1, SPOCK1, SPTLC3, SRD5A1, SRF, SRGAP2B, SRMS, SRP72, SSBP3, SSPN, SSR1, STAB1, STAM, STC2,
STING1, STK10, STK25, STK40, STPG1, STRIP2, STXBP6, SUGP2, SUN1, SVIL, SYNCRIP, SYTL2, SYTL3, TAB2, TACC3, TAF11, TAGLN3, TBC1D23, TBC1D3D, TBC1D3I, TBC1D5, TBX15, TCEA1, TCF7, TCP1,
TENM2, TENM4, TENT5A, TERF1, TERT, TEX46, TFB1M, TFF3, TFPI, TGFB1I1, THAP3, TIMM44, TJP2, TLE4, TLN1, TLR2, TM2D1, TMED5, TMEM106A, TMEM178B, TMEM234, TMEM240, TMEM273, TMEM43, TMEM45A,
TMEM50B, TMEM68, TMEM71, TMEM98, TMSB15C, TNF, TNFRSF11B, TNFRSF12A, TNFRSF14, TNFRSF9, TNFSF10, TNNC1, TNRC18, TOMM34, TOX, TOX4, TPBG, TPM1, TPM4, TPMT, TPSAB1, TRABD, TRABD2A, TRAM2, TRAPPC4,
TRIB2, TRIM25, TRIM38, TRIM9, TRIO, TRIQK, TRMT61A, TRMU, TRO, TRPC4, TRPS1, TSLP, TSPAN13, TSPAN18, TSPAN2, TTC21A, TTC39B, TTC4, TTLL3, TUBA1C, TUBAL3, TUBGCP6, TUSC1, TWSG1, TXNIP,
UAP1, UBA7, UBE2B, UBE2D3, UBE2E1, UBE2J1, UBE2W, UBR4, UBR5, UBXN11, UCN2, UFD1, UGT1A10, UGT1A8, UNC5B, UQCRB, UROD, UTY, VAMP8, VARS1, VAV2, VCAM1, VCL, VCPIP1, VIRMA,
VLDLR, VPS28, VSIG1, WASHC2A, WDR1, WDR48, WDR70, WDR91, WFS1, WNT5A, WSB1, WWC3, XBP1, XPO6, XPOT, XXYLT1, YARS1, YEATS2, YJU2B, YRDC, YTHDF3, YWHAH, YWHAZ, ZBTB47, ZC3H7B,
ZEB2, ZFAND1, ZFHX4, ZFR, ZFY, ZHX3, ZMIZ2, ZMYM6, ZNF121, ZNF160, ZNF175, ZNF184, ZNF22, ZNF266, ZNF276, ZNF304, ZNF426, ZNF433, ZNF436, ZNF44, ZNF440, ZNF451, ZNF544, ZNF548, ZNF550,
ZNF577, ZNF585A, ZNF608, ZNF699, ZNF700, ZNF703, ZNF706, ZNF76, ZNF816, ZNF83, ZNF836, ZNF841, ZNF85, ZNF850, ZSCAN18, ZSCAN23, ZSWIM4, ZUP1
